CPC006 A549 24H-BRD-A62809825-10.0
Homo sapiens, Enrichr library LINCS L1000 Chem Pert

Set type: genes differentially expressed after treatment with a drug or compound
Resource: https://clue.io/

Up-regulated or higher (82):
ADCY2, ADD3, ADH5, AIMP2, AK2, ALMS1, AMDHD2, APEH, APOE, ARHGAP28, ARHGEF3, ARID5A, ASIC2, ASRGL1, ATXN10, BCKDK, BCR, BTF3P11, C5, CA4, CACNA1D, CACNG4, CAPZB, CASP1, CCDC106,
CCDC22, CCL18, CCL25, CDH3, CDHR1, CEP76, CEP83, CGGBP1, CLDN15, CNTN1, COL8A2, CORO1A, CREB1, CRTAP, CYP51A1, DCAF10, DEFB1, DLEC1, DNMT3L, EMC7, EPN2, EPOR, ERAP1, ERG, F10,
FOXRED2, FTSJ1, GABRA3, GDI2, GRID2, HDAC6, HHEX, HLF, HNRNPH2, HSD17B11, IKBKE, ITGA8, JPT2, MNAT1, NPC1, OR2B2, OSER1, PHKB, POLE2, PPIL2, QTGAL, RAP1GAP, RBMS1, RPA2, SGF29,
SKIC2, SLC27A3, SLC5A6, STX1A, SYK, THAP11, TRIM13

Down-regulated or lower (118):
- DEGS1 (delta 4-desaturase, sphingolipid 1)
- STAT5B (signal transducer and activator of transcription 5B)
- GRM1 (glutamate metabotropic receptor 1)
- CD47 (CD47 molecule)
- ALAD (aminolevulinate dehydratase)
- IDH3G (isocitrate dehydrogenase (NAD(+)) 3 non-catalytic subunit gamma)
- CYP2D6 (cytochrome P450 family 2 subfamily D member 6 (gene/pseudogene))
- APOA1 (apolipoprotein A1)
- SACK1E (scaffolding CK1 anchoring protein E)
- ARHGDIB (Rho GDP dissociation inhibitor beta)
- ADAM5 (ADAM metallopeptidase domain 5 (pseudogene))
- ATXN7L1 (ataxin 7 like 1)
- BTN3A1 (butyrophilin subfamily 3 member A1)
- ZC2HC1C (zinc finger C2HC-type containing 1C)
- RPAP1 (RNA polymerase II associated protein 1)
- GNB3 (G protein subunit beta 3)
- NENF (neudesin neurotrophic factor)
- PTPRC (protein tyrosine phosphatase receptor type C)
- AAK1 (AP2 associated kinase 1)
- ATP2B2 (ATPase plasma membrane Ca2+ transporting 2)
- KIFBP (kinesin family binding protein)
- CCP110 (centriolar coiled-coil protein 110)
- CDKL3 (cyclin dependent kinase like 3)
- GNRHR (gonadotropin releasing hormone receptor)
- WASF3 (WASP family member 3)
- TGFBR2 (transforming growth factor beta receptor 2)
- EPAS1 (endothelial PAS domain protein 1)
- DBN1 (drebrin 1)
- CNOT4 (CCR4-NOT transcription complex subunit 4)
- ARHGAP26 (Rho GTPase activating protein 26)
- IKBKE (inhibitor of nuclear factor kappa B kinase subunit epsilon)
- AMPD2 (adenosine monophosphate deaminase 2)
- GPRASP3 (G protein-coupled receptor associated sorting protein family member 3)
- CENPA (centromere protein A)
- COL4A6 (collagen type IV alpha 6 chain)
- GRK3 (G protein-coupled receptor kinase 3)
- CCNC (cyclin C)
- EGFR (epidermal growth factor receptor)
- APAF1 (apoptotic peptidase activating factor 1)
- ATP6V1D (ATPase H+ transporting V1 subunit D)
- CDC14B (cell division cycle 14B)
- ATP5MJ (ATP synthase membrane subunit j)
- FLJ11292
- DDX27 (DEAD-box helicase 27)
- ARL1 (ARF like GTPase 1)
- LAMA3 (laminin subunit alpha 3)
- TFDP1 (transcription factor Dp-1)
- CES3 (carboxylesterase 3)
- GYG2 (glycogenin 2)
- CYP2C9 (cytochrome P450 family 2 subfamily C member 9)
- ADGRE3 (adhesion G protein-coupled receptor E3)
- ANKRD2 (ankyrin repeat domain 2)
- TDRD3 (tudor domain containing 3)
- ADCY1 (adenylate cyclase 1)
- HAT1 (histone acetyltransferase 1)
- NTRK2 (neurotrophic receptor tyrosine kinase 2)
- TOR1A (torsin family 1 member A)
- ARMC8 (armadillo repeat containing 8)
- COCH (cochlin)
- ACTA1 (actin alpha 1, skeletal muscle)
- ACTB (actin beta)
- DDX17 (DEAD-box helicase 17)
- APMAP (adipocyte plasma membrane associated protein)
- GPATCH3 (G-patch domain containing 3)
- HIF1AN (hypoxia inducible factor 1 subunit alpha inhibitor)
- BAHD1 (bromo adjacent homology domain containing 1)
- DAXX (death domain associated protein)
- CHML (CHM like Rab escort protein)
- DUSP3 (dual specificity phosphatase 3)
- GFI1B (growth factor independent 1B transcriptional repressor)
- KCNJ12 (potassium inwardly rectifying channel subfamily J member 12)
- DCAKD (dephospho-CoA kinase domain containing)
- GABRG2 (gamma-aminobutyric acid type A receptor subunit gamma2)
- AMD1 (adenosylmethionine decarboxylase 1)
- CD86 (CD86 molecule)
- CDKL5 (cyclin dependent kinase like 5)
- POP4 (POP4 ribonuclease P/MRP subunit)
- ADAMTS2 (ADAM metallopeptidase with thrombospondin type 1 motif 2)
- LAGE3 (L antigen family member 3)
- CALCRL (calcitonin receptor like receptor)
- SYNRG (synergin gamma)
- DOT1L (DOT1 like histone lysine methyltransferase)
- ELMO1 (engulfment and cell motility 1)
- NFIB (nuclear factor I B)
- ARSB (arylsulfatase B)
- CDC16 (cell division cycle 16)
- GK (glycerol kinase)
- ASB8 (ankyrin repeat and SOCS box containing 8)
- BABAM2 (BRISC and BRCA1 A complex member 2)
- APPBP2 (amyloid beta precursor protein binding protein 2)
- COL5A1 (collagen type V alpha 1 chain)
- BEX4 (brain expressed X-linked 4)
- DPF2 (double PHD fingers 2)
- FLAD1 (flavin adenine dinucleotide synthetase 1)
- AKR1C1 (aldo-keto reductase family 1 member C1)
- H2BC5 (H2B clustered histone 5)
- ADGRB1 (adhesion G protein-coupled receptor B1)
- AMBRA1 (autophagy and beclin 1 regulator 1)
- EIF1AX (eukaryotic translation initiation factor 1A X-linked)
- ASTN1 (astrotactin 1)
- KERA (keratocan)
- ATP6V0A1 (ATPase H+ transporting V0 subunit a1)
- ANKRD36BP2 (ankyrin repeat domain 36B pseudogene 2)
- FGFR1 (fibroblast growth factor receptor 1)
- GABRP (gamma-aminobutyric acid type A receptor subunit pi)
- EFCAB11 (EF-hand calcium binding domain 11)
- GUCY1A2 (guanylate cyclase 1 soluble subunit alpha 2)
- FOLH1 (folate hydrolase 1)
- LSR (lipolysis stimulated lipoprotein receptor)
- BCAT1 (branched chain amino acid transaminase 1)
- H2AC8 (H2A clustered histone 8)
- TIMM17B (translocase of inner mitochondrial membrane 17B)
- ATP8B4 (ATPase phospholipid transporting 8B4 (putative))
- EED (embryonic ectoderm development)
- FERMT2 (FERM domain containing kindlin 2)
- CRK (CRK proto-oncogene, adaptor protein)
- PAFAH1B3 (platelet activating factor acetylhydrolase 1b catalytic subunit 3)
- GPX7 (glutathione peroxidase 7)
